# BA-84-WN26_1uM (part 1 of 2)

Organism: Homo sapiens
Source: Harmonizome dataset NIBR DRUG-seq U2OS MoA Box Gene Expression Profiles
Set type: drug perturbation
Association: gene-drug perturbation associations by differential expression of gene following drug perturbation
Measurement: gene expression by RNA-seq

Dose=1uM, Triptolide, from Tripterygium wilfordii, >=98% (HPLC), solid, ERCC3 (TFIIH subunit) targeting ERCC3 (Novartis, 16220015)

Increased expression (893):
RPLP2, COTL1, TMSB10, NME1-NME2, RPL12, ELOB, NBEAL1, S100A6, OST4, TIMP1, S100A11, MT2A, RPLP0, COX6B1, COX6A1, RANBP1, CD63, OCIAD2, ARPC1B, UBA52, MYL12B, S100A10, RPS2, RPL35, FKBP1A,
S100A2, RPS12, BRK1, ATOX1, NDUFAF8, RPS11, RPSA, TMA7, FTH1, TMBIM6, FAU, IRAK1, NENF, LARP6, DNPEP, CD59, BOLA3, TXNL4A, NDUFB8, GSTP1, COX4I1, TMEM147, C19orf33, ATRAID, RPL32,
CTSB, CHCHD2, NDUFB2, SEC61B, YBX1, TAGLN, NME1, PFN1, TGM2, ATP5PF, PPP1R14B, SELENOH, PRDX5, GNAS, ATP6V0B, HSBP1, SERF2, COX8A, SELENOW, ATP5MC1, RPS10, RPS9, SNF8, SSR4, RPL36,
PFDN5, DMKN, ATP5F1E, OAZ1, NPC2, UQCR11, PSMD2, FTL, CCNI, UQCRQ, UBL5, LSM7, PEBP1, RPL30, COX7A2, IFITM3, POLR2I, TUBA1B, C5orf46, DGUOK, SH3BGRL3, SOD1, TSPO, LSM4, GUK1,
SLC25A39, RPS15, POLR2L, CIAO2B, CSDE1, ANXA2, ARPC1A, ATP5MF, SUMO2, CD99, RPL41, TAF10, MTCH1, NEDD8, RPS20, PABPC4, PSMB3, XAGE1A, COXFA4, CALM3, TXNDC17, UQCRH, ARPC2, HRNR, RPS21,
POTEF, S100A9, ATP5F1B, TMED9, TMEM219, UQCR10, CSNK2B, DRAP1, NDUFA3, PCBP2, MDH2, RPLP1, NDUFAF3, MZT2A, RPL38, TOMM7, NDUFB9, MPRIP, HINT1, TXN2, VOPP1, POLR2F, BLOC1S1, DBI, PSMA7,
EIF4G2, NDUFS5, ARPC4-TTLL3, TBCB, EEF1B2, RPL9, PSMB4, NDUFA7, SDHB, NDUFB11, GNB1, TMSB4X, TRMT112, VSTM1, IDS, CSTB, ATP5MG, PPIB, MZT2B, PRDX1, EI24, AKR1B1, NDUFA2, ITGB5, CTTN,
SRP14, TFDP1, CAP1, RPL37, SMDT1, DDOST, PRELID1, B2M, TMEM14B, CNPY2, NDUFC2, CAMTA1, KCNMA1, GTF3A, LIMK2, B4GALT2, HCFC1R1, PPIA, LMAN2, PEA15, C12orf75, DNPH1, NME2, RNASEK, EIF3K,
STMP1, EMC10, PHPT1, RPL27, CYCS, HNRNPUL1, TUSC3, NTAN1, CSRP1, SKP1, DDTL, COX6C, ELOC, CDK4, IFI27L2, TLE5, CAPN2, CAPZB, RNF7, COMMD1, TADA3, CALM1, SUN3, LGALS1, FKBP1C,
SLC25A37, CSAG3, RPL10A, NT5DC2, STK25, BCL7C, PAGE2B, RPS24, EWSR1, OSTC, UROD, RPL27A, EFHD2, ECHS1, ANAPC11, ANAPC16, SRMS, GPX4, NME4, AP2M1, ATP5MC3, HLA-B, BUD23, HDAC1, LAMP1,
PABPC1, QSOX1, TXNDC5, CD81, NDUFA13, BEST1, ACTG1, MGST3, CYB5R3, PDCD5, COX5B, USB1, PRDX4, EVA1A, LDHB, APRT, GPX1, RBM3, NDUFS6, TYMS, SLC25A21, SPCS1, RHOA, PARVA, CST3,
SEC61G, MYDGF, NDUFA11, TPM2, IGFBP7, P4HB, PGK1, RSL24D1, LAMTOR1, RPL15, KDELR2, RNASE1, COPS9, CUTA, PCBD1, RPL39, CYB5A, NUTF2, CHID1, DPM3, VTI1B, KRT6A, ICMT, MDK, TRAPPC2L,
TMED4, RPL23A, DYNLRB1, RPS27A, CNN3, MYL6B, PSME2, TOMM5, LAMTOR2, TPI1, CDC42, MGAT4B, SELENOK, ARLN, WSB2, RPS28, SNRPF, ERGIC3, PPT1, RPL3, TPGS2, COX5A, MYL12A, PIGT, GLIPR1,
GAPDH, FLII, TMEM134, TMEM54, GPAA1, C1QL1, VEGFB, COX7A2L, YBX3, TSTD1, HIGD2A, FAAP20, TPM4, PRDX3, NBDY, POLE4, RPS19, NOP10, COX17, KISS1, TAGLN2, POMGNT1, CORO7-PAM16, TMED3, TMEM179B,
CAV1, CMTM6, RTN4, DEF8, RPS27, NELFCD, SAA2, PAGE2, LSM5, SPARC, UBB, HLA-A, MAZ, YWHAB, RPL36A-HNRNPH2, FIBP, IER3IP1, ROMO1, AKT1, FN1, MRPL33, RPL22, RPS5, MFAP5, SVIP,
CYSTM1, CYTL1, ATRX, TOMM22, CALU, RPS18, PDIA6, C12orf57, EIF3C, ATP5ME, RPL28, NDUFB1, SFTPA2, CLIC1, PGRMC1, BCAP31, DSTN, RPL8, APMAP, RPS6, WDR45B, RPL26L1, LY6E, RPL35A, COPS6,
RPS3A, GHITM, MRPL11, RFLNB, IFITM2, TFRC, SNU13, BIRC5, ZNF224, PLOD1, DCXR, TMEM258, PARK7, TMEM106C, PPDPF, KCNH8, PHLDA2, MYL2, HIKESHI, CAVIN1, MXRA7, DUS1L, FIBCD1, SDC4, ANXA5,
SERPINE2, PSME1, PFDN2, FKBP3, NDUFAB1, RPS26, WDR45, CDK2AP1, TMED10, HLA-C, NDUFB7, CAPNS1, BANF1, RPN2, NDUFB6, MPV17, HMGA1, TAX1BP3, CTSC, MRPL52, HEBP2, A2M, MYL6, MMP9, MAPKAP1,
SOD2, NCS1, RPL18A, FLOT1, TMEM123, NDUFA1, MT1H, MDH1, RAD23A, NPPB, NDUFA12, ATP6V0E1, DHFR, GTF3C6, ATP6V1G1, CIB2, COQ4, ZDHHC2, TNNI3, LAMTOR5, MAGEA4, GSTM3, ARHGDIB, REEP5, RBX1,
RBP1, ENSA, RPN1, SPCS3, YIF1B, MCFD2, MICOS10, PCLAF, LINC02762, RNF11, TMEM230, TMED2, JTB, COX7C, AXL, FSTL1, ABHD14B, FAM177A1, TMEM255B, CCNY, BEX2, LTAP1, MMP3, CCL20, EIF3I,
KIFC3, COPS8, MFSD2B, MARVELD1, AHCYL1, VIM, SPANXB1, HNRNPC, CFH, GNAI2, FURIN, PYCR1, SLC25A5, PPP2R5C, TUSC2, MYL9, SELENOF, CLPTM1L, C1QBP, RAB31, ADIPOR1, MAP1LC3B, ETHE1, PRMT1, DCTN3,
IL32, THY1, BTN3A3, FXYD5, AP3S1, ARF5, RNF103-CHMP3, APH1A, RIDA, ACTN1, ESM1, MCUB, PRDX2, CNIH1, ITGAE, ARF3, ITPA, ITGB1BP1, C8orf33, ACTG2, NDUFB4, EIF2AK1, IGFBP6, PCLO, ANXA1,
UBE2F, TNNT1, PSMD8, LEPROT, CENPH, RPIA, IL2RB, SCARA3, CADM4, FUNDC2, ANAPC15, LSM3, SURF1, SLAMF9, COL4A2, TMEM14C, SIGMAR1, CSTA, KRT6B, DGCR6L, RAN, FAM120A, COPE, SLC12A5, FUOM,
AKR7A2, TMEM160, NDUFA10, SELENOM, VDAC1, TK1, CENPN, TALDO1, CKS1B, S100A13, PLP2, COPS7A, NRGN, SZRD1, WWC3, SRSF9, FBXW5, TOMM34, TPM3, UPK3BL1, REEP3, UBXN6, RPS17, DAZAP1, MAP1LC3B2,
PLS1, CIB1, ERP29, OLA1, CCDC142, SHC1, CIAO2A, IFT52, ATP5PD, MTA1, EGFL7, DKK3, METRN, RCAN2, SNRPD2, SRPX, PXDN, SEM1, VGF, POLR2G, AHCY, POLR2J, UFD1, PAEP, RPS25,
ITM2B, CERS2, HIGD1A, LAMC2, CRTC3, COMT, CALB2, MORN2, NQO1, NXT2, CAMK2N1, HSP90AA1, ATP5F1C, MCUR1, ENOSF1, METTL26, UBXN11, CREG1, C1orf122, FGF1, CHORDC1, SSR3, PRKAB2, VMA21, ATP5IF1,
GNG11, SDHD, RPA3, HTRA1, SSR2, GGH, RPS29, PEPD, CENPV, ASPH, TM7SF3, CTBP1, CIRBP, LAGE3, WTIP, GABARAPL2, COL22A1, IGFBP4, TMEM126B, PSMB2, UXS1, APEH, ZDHHC8, GLTP, SYNJ2,
BSG, BID, NDUFS8, CHMP5, COMMD6, MZT1, EDEM1, SUGCT, PTDSS1, PTBP3, UBE2D4, VAT1, MBOAT7, CAPZA1, DCTD, EIF3H, CANX, HSPE1-MOB4, NAXE, ARF4, GTF2A2, XRCC6, NDUFB3, UBE2S, AOX1,
ACO2, WDR1, TAF1D, KRT7, PPIH, CKLF, OTOS, G6PC3, TM2D1, CNIH4, DHRS11, ITGA3, CMPK1, UROS, MRPS15, VBP1, SNX3, B3GAT1, NANOS3, TIMCC, PNPO, YWHAZ, PTPRN, PDIA3, CD44,
NRIP3, SNX24, SEPTIN2, NCLN, CD151, DGKZ, RIN3, CRTAP, BCL2L2-PABPN1, RPL7, ATP5MGL, MSANTD3, SYNJ2BP-COX16, LRRC75A, ATPAF1, TMBIM1, RTL8C, ZNF185, HPRT1, PLOD3, PRELID2, ERGIC1, GPN1, SLC75A1, SERPINA1,
GRK6, CD320, PEX19, C6orf15, YWHAQ, METTL9, PSMA2, PTPN11, TMX4, PTPRK, EIF5AL1, PAPOLA, TMEM14A, ATP5F1D, NDUFB5, TMEM256, NUDT3, GDE1, RBMS2, PDCD2, SLC2A4RG, PDZD11, P2RX5, ZBED11, TSLIG1,
SNAP23, TRAPPC1, CYB5D2, SRGN, NDUFA6, CETN2, CAV2, ETFA, MCRIP1, NAA38, SPANXA2, COPZ2, CNRIP1, MTHFD2L, KRT17, GLO1, UHMK1, SLC39A1, MYCBP, CLTB, CD164, TMCO1, CSAG2, AKT2, CCND1,
GNG12, NUBPL, CHPT1, CORO1C, MOSPD3, FGFR4, PTPRN2, PCGF5, CRACR2A, OGFRL1, NDUFAF2, HSD17B12, THOC7, ERCC1, CCZ1B, HBA2, PLAUR, TGOLN2, AGPAT1, POLD2, NUDT1, CHLSN, CST7, RAC2, DMTN,
NDUFV1, ECH1, CIART, SLC35B1, CTNNAL1, SAMD4B, YWHAE, C1S, NUP188, UQCRC1, LIN7C, CISD1, FNDC10, HOMER2, LDOC1, PTS, RPS13, TMEM98, ITPR2, ATP11B, ENO1, CYB5R1, RPL31, PTTG1IP, TIMMDC1,
BEX3, HDLBP, DNASE1L1, TMEM158, SERINC3, MAP3K13, ATP5MC2, TUBA1A, LAPTM4B, CHAMP1, DAD1, SCOC, SSR1, COLGALT1, VAMP7, ADAM9, FDPS, TPP2, TXNRD2, YIPF6, ERGIC2, HSPE1, FKBP8, DESI2, ADGRL4,
TP53, HDGF, FAM20B, NDUFC1, CDH4, TUFM, CKB, NRP1, CXCL16, SUMO4, ITPK1, AK1, SPTSSA, EEF1D, OLFM1, SPANXA1, SDC1, ITM2C

Decreased expression (2835):
ID1, POP7, DNAJB1, ID3, NXT1, TUBB4B, MRPL36, SMIM12, FADD, UBC, MAP7D1, KRT10, JPT1, HJURP, HSPA1A, NNMT, IER3, TACC3, NFKBIA, NUP62, GTF3C5, MRPL41, IRF2BP2, SLC38A2, TFIP11,
PRAME, AAR2, DDIT4, CDC6, DNAJC9, LRRC47, MCL1, SMG9, DHRS2, CITED2, SAP30BP, SCYL1, TRIP6, CSNK1D, MRPL14, DYNC1LI1, TMEM223, SCO2, CDCA5, SERTAD1, MRPL44, CDCA8, BMP4, MRPL58, ATG101,
RAB24, PITPNB, OXLD1, AURKB, SNW1, IP6K2, CDC20, PHLDA3, SRSF3, TUFT1, HSPA8, ZNFX1, TRIB3, ZNF593, CCDC137, DNAJA1, UBE2C, CCNB2, GADD45B, CCNB1, CHTOP, KRTAP2-3, HNRNPDL, CCNE1, DPF2,
NCBP2AS2, NSUN5, OSER1, C19orf81, RRP36, MRPL46, FEN1, KIF2C, JMJD6, RTCB, SDHAF2, BYSL, CEBPB, AURKA, IER5, DDX56, MYEOV, CHMP7, SS18L2, ABCF1, SLC25A19, CDPF1, USP22, PAF1, GNB1L,
TNFRSF1A, RBM5, PDLIM4, YTHDF1, CCN2, AEN, JUND, PSMG4, SRSF7, POLA2, PMEPA1, APEX1, TIMM9, EMILIN2, GGA3, SRSF5, NXF1, KIF23, UBE2J2, CDCA3, MED8, MCM3, PLK2, JUN, CDCA4,
THAP11, STX5, CCDC102A, BRD2, SAC3D1, ZCCHC3, PAFAH1B1, ACIN1, EMC8, PLEKHG3, MID1IP1, ZNF581, SAP130, MELK, TRIM27, MRPS34, FASTKD4, PPP3CA, COLEC12, CYREN, TRAPPC3, XBP1, POLR1D, MRPS26, ADRM1,
SLC25A15, NOP16, E4F1, SURF6, HERPUD1, CALM2, UBE2I, NAT9, WDR82, PSMG2, TGIF1, AKAP8, GRWD1, MRPS17, PDXK, GEMIN4, CEBPG, C1orf216, DAXX, CEP89, TIMM23, ADNP, SPSB2, RTF1, SIRT7,
BIN3, COMMD5, RNASE7, UBXN1, EIF4E2, ILKAP, KIFC1, CD2BP2, FARSA, RNF34, KNOP1, GPRC5A, KAT8, DNTTIP1, MED6, MRFAP1L1, CBX4, AFG3L2, APOLD1, SNRNP70, LBHD1, PIF1, TOMM70, TUSC1, CCDC12,
PGRMC2, PHAX, NME6, MRPL10, MRPS18B, FIP1L1, SLBP, NOB1, LSM10, KCTD14, FJX1, AXIN1, KLHDC2, PLK1, SLC19A1, TMEM115, GJD3, DIDO1, INTS5, MRFAP1, C1orf50, MEPCE, SDHAF1, DDB2, GET4,
ASB1, GTPBP3, SUV39H1, EGLN2, EID2, METRNL, ADNP2, OVCA2, GID8, SPATS2, PPM1D, PTRH2, ABCF3, AVPI1, PHF23, KCTD2, KPNA2, TRIM16, CPSF4, HAUS8, SRP68, PSMG3, LUZP1, SMARCB1, PRCC,
TRA2B, EZHIP, SERTAD3, UQCC3, MFAP1, CHERP, TOE1, LDLRAP1, RBM8A, NDUFS2, LUC7L, GPN2, FHL2, C6orf136, HMGB2, DDIT3, SNX11, WDR26, SAFB, MRM2, CDC34, MSRB1, XPO1, TRAIP, CKS2,
TOP2A, ISG20L2, TAF11, ZSCAN29, LUC7L3, ARHGEF7, EDN2, RHOF, ARVCF, BRMS1L, TMEM37, RHOB, PRKD2, GORASP2, TAF7, LRRC14, ZNF749, CSTF1, HPS4, ASPHD2, RANBP3, KNSTRN, HBP1, BCAR1, SYF2,
EIF4A3, MRPL16, APEX2, MOB2, RAB32, MED19, BRF2, PHLDB1, MRPL34, IRS1, EFNA1, GTPBP2, SHB, DAGLB, PCIF1, RNPS1, TIMM22, TSEN54, RPL36AL, PARP2, MIEF2, SFSWAP, CANT1, TXNL4B, RNASEH2A,
SRSF1, KRT18, PISD, IVNS1ABP, TMEM185B, ISCA2, IL18, SESN2, KAT5, TSC22D1, ZC3H11A, CSRNP1, TP53RK, MRPL18, TIMM29, UACA, MRM3, C14orf119, ZNF622, ARID1A, PSRC1, MAGEF1, CSKMT, CDT1, DDX23,
PJA1, MRPL15, LONP1, MRPS23, TBC1D25, ZFP36L1, OGFR, TNFSF9, MRPL49, N4BP1, MVK, DDX17, DERPC, SAT2, TLE1, EIF1AD, KIF11, POLDIP3, ZFP36L2, SLC20A1, KIF22, TNFRSF12A, FANCE, TSPAN5, RNF220,
METTL1, DLGAP5, TANK, CNOT9, SMIM29, FDFT1, NAA60, ANKHD1-EIF4EBP3, CCNL2, PSMD14, CFAP20, PLAGL2, ASXL1, PCBP1, RNMT, FAM111A, SEPHS2, CCNA2, HIRIP3, DUS2, CCNO, NUP85, LLPH, RPP25L, GPANK1,
TUBB, HACL2, TIMM10B, TPRA1, DUSP11, WRAP73, EED, TMEM200C, EXOSC2, PLCXD1, SNAPC2, SLC52A2, ORC4, TUBA1C, PRPF3, POLR3C, COA7, PQBP1, RRM2, MRPS2, RND3, PDRG1, TARDBP, AIMP2, DNAJB12,
PSMD7, GMNN, CYBC1, EMC6, BCL10, WEE1, WFS1, DCUN1D5, ZC3H14, CCNJL, RIPK1, SYVN1, KLHDC8B, USP36, TACO1, PROSER2, PFDN1, DEPP1, JAGN1, ARPC5L, IRF3, TRIM11, USP25, NOP53, PLK3,
SRSF2, DPH5, RRP12, PDCD11, PKNOX1, FRMD8, PIGBOS1, ARL4C, DSN1, MAPK1IP1L, RXRB, PHF13, SOX4, RBM22, C1orf35, NASP, UMPS, ALKBH4, KEAP1, R3HCC1, EXO5, CNOT2, TTC9C, NTMT1, CDC42EP4,
HNRNPF, TGFBRAP1, CENPF, CREB1, LMCD1, MRPL9, ORAI1, RBBP6, PPP1R13L, RABIF, CHAF1A, SPPL2A, OSBP, RRP7A, RRP1B, UCK2, WDR5, SYTL3, BAG3, SAMM50, AMIGO2, KLF6, JADE1, SERP1, MTMR3,
ZNF689, PDGFA, SKA1, MAPK14, BRCA1, MOGS, RNF26, MSX1, ZNF574, SOX9, KCTD10, ZBTB5, EIF2S2, SETD2, IMP4, RAP2B, WAC, ZSCAN2, GEMIN7, NOP2, DDX27, USP7, SAP30L, SRRD, ZNF7,
NSMCE3, MIDN, DGCR8, GPBP1, SIK3, POLR2H, PRPSAP1, HSD17B4, UBE2Z, EEPD1, VAPB, DOHH, SPC25, MIA3, LDHA, WHR1, ZFP64, MRPS9, EFNA4, FAM53C, SNAP47, RIOX1, ING1, POLR3H, ZXDB,
ALDH1B1, PPP1R8, SEMA4C, IFT46, NCOA5, MED15, SACK1D, TMUB2, TTI1, TM2D2, GTF3C4, SLC61A1, NAT10, EIF1B, CNOT1, ARC, NR2C2AP, MCM4, TUBB2A, KBTBD2, NFKBIE, COMMD3, ARL8A, ARHGEF19, PPID,
SLC35A4, ZNF48, RPUSD2, ADGRE5, GRPEL2, ELOF1, ZNF579, FAM193B, HBEGF, PNMA6A, THAP7, EGFLAM, MGME1, MALSU1, ZNRF1, AP4M1, EIF4ENIF1, PUF60, REEP4, ARFRP1, FZD2, CNOT8, TENT5B, PPME1, SPATA33,
TEX10, EXOSC4, TWNK, MAVS, CHAC1, SLC35C1, SPOUT1, PMM1, RBM39, SNRPA, PCNA, BUB1B, GOLT1A, IER2, BOLA1, NAIF1, TBL3, MED13, RHOG, PAFAH1B2, LOC102724023, SF3A1, DNAJA2, CDCA2, INTS14,
SPATA2, MIMS1, ARMCX2, SIN3A, KHNYN, UBTF, ZBED8L, SMC4, HDGFL2, FNBP4, NR3C1, BUB3, AP5B1, GTF2B, YDJC, VPS18, ARFGAP3, BAIAP2, DUSP12, CHMP1B, MON1B, TRIM26, XPO6, USP1, ARMC7,
CSRNP2, DNAJC21, NSUN4, CTDSP1, CGGBP1, XPC, AMMECR1L, GRSF1, SLC25A28, GINS2, CDKN1C, TNS3, BOK, IP6K1, GSDMD, CWC15, MYC, PKMYT1, MAPK7, TMEM11, SLC12A7, GPAT4, DCP1B, WIPF2, PRKAB1,
MTMR14, CASKIN2, TRIM47, MNAT1, RFC4, IRGQ, PPP2R2A, NCAPH, PRPF4, SNX2, TRAPPC4, SLC1A4, BRD8, BAK1, ATP6V1H, LSM14B, PMPCA, ABT1, CREBBP, RTN4R, SYS1, DMAP1, MIGA2, TBC1D10B, CHD4,
TMEM186, PUS1, SHQ1, CIAO1, ESCO2, LIN37, GFER, USP47, PLEKHG2, RPL7A, DALRD3, NDUFV3, NLRP2B, CTDP1, WAPL, OXA1L, DCLRE1B, TTF1, FAAP24, DTL, DDX24, ZFAND5, CWC25, ZRANB1, MED21,
TUBA4A, RAB40C, ERAL1, ORMDL3, SMARCD2, RSRC2, ZC3H15, THUMPD3, HYLS1, TMEM60, THG1L, RASSF7, WDR33, COMMD2, RRP8, MRPS11, SEC16A, C1orf174, PNMA1, KLC4, ACOT1, NFKBIL1, PPIF, KBTBD4, MAP1S,
PINX1, AKIRIN1, PUM2, SMAD5, ATAD2, DUSP2, KANSL2, TXNDC11, RAD21, ABHD10, TP53BP1, RING1, FASTKD5, ACOT2, CDK5RAP1, CCDC127, LCMT1, ZNF346, TGFBI, UBE2T, PTCD1, RELT, WDR76, CDKN1B, RGS3,
NIT1, IWS1, GOLGB1, CKAP5, RSL1D1, CBR1, HIF1AN, AP1G1, BMS1, EIF5, WDR74, TRIAP1, ARL4D, CCDC174, PLIN2, NFRKB, KIF20A, EXOSC10, PPP4R2, FLYWCH1, UTP23, RNF4, IKBKG, EIF1, CTCF,
HEXIM1, BBC3, ESPL1, TANC2, DDX10, ZNF668, CCDC85C, PIP4P1, TCF15, KCNN4, VPS33B, POM121, GNL3, SALL2, REXO2, RBM28, POLR1E, EXOSC7, TNS1, PML, BTG2, SLC29A2, TM4SF1, FTSJ3, BLCAP,
BAG2, RNF114, PRMT2IP, C11orf68, SMAD3, ARMC1, VDAC2, CBX5, EMG1, PXDC1, RP9, CRYBG2, ZNF281, EDC3, NUDT4, AGFG1, PHF5A, SPACA6, CBX2, SRSF4, TICRR, TSSC4, PET117, MOCS3, STX4,
C8orf76, NPPC, MIURF, QRICH1, PDCD10, NOL12, NUFIP2, GSK3A, CLPX, CSNK2A2, SLC25A38, NRBF2, NIP7, MRPL32, RBM4, MUL1, DYNC1LI2, CCNF, TRIM32, PLEKHO1, MRPL45, IST1, ZNF263, CDC42EP3, GOLGA2,
EEF1E1, VANGL1, VAPA, RPP21, NOL11, NUMA1, POLR2D, ALG12, FUNDC1, SIAH2, MSH6, HSPB8, ZNF599, UTP18, SOWAHC, URB2, PIM3, SETD1A, NT5C2, INAFM2, CXXC5, ZNHIT6, NECTIN4, RAD51, TSPYL5,
CDAN1, PHLDA1, NOA1, DCAF4, TOR1AIP2, ATF4, PNRC2, MAD2L1BP, SPATC1L, SNRPA1, SLC25A17, SDF2L1, DCTPP1, HOXC13, ZMIZ1, C8orf58, ANKZF1, RAD54L, LRRC42, PELO, TPGS1, L3MBTL2, VTA1, RBM12, PPAN-P2RY11,
ACTR5, SEMA4B, ACOT4, MTMR4, FAM120B, ARHGEF39, TRIM35, MRPL30, FOXJ2, UBR5, TMPO, CEBPD, COX19, ATAD5, DEAF1, NOLC1, PSMD3, NUDT16, AFDN, VMA12, SNX5, NR2F6, ATAT1, DOK1, GNAI1,
TRPC4AP, SDHA, SF3B4, RABGGTB, DTX2, FLRT2, TEAD4, ELMO2, TPX2, UQCRFS1, PLXNB2, POMGNT2, IFFO2, KIF5B, GTF2IRD1, POGK, MT1E, METTL23, STARD7, LY6K, CARD10, ERVK3-1, TPST1, LRWD1, DLGAP4

Link: https://pubchem.ncbi.nlm.nih.gov/compound/16220015
